Organism: Homo sapiens
Source: Harmonizome dataset Carcinogenome Chemical Perturbation Carcinogenicity Signatures
Set type: small molecule perturbation
Association: gene-small molecule perturbation associations by differential expression of gene following small molecule perturbation
Measurement: gene expression by L1000 assay

Increased expression (23):
- SNAP25 (synaptosome associated protein 25)
- PEX11A (peroxisomal biogenesis factor 11 alpha)
- RAB21 (RAB21, member RAS oncogene family)
- NFKBIE (NFKB inhibitor epsilon)
- SPAG4 (sperm associated antigen 4)
- CCNA1 (cyclin A1)
- DUSP11 (dual specificity phosphatase 11)
- TOMM34 (translocase of outer mitochondrial membrane 34)
- PDLIM1 (PDZ and LIM domain 1)
- RPH3A (rabphilin 3A)
- MCUR1 (mitochondrial calcium uniporter regulator 1)
- AGR2 (anterior gradient 2, protein disulphide isomerase family member)
- RBFOX1 (RNA binding fox-1 homolog 1)
- STMN2 (stathmin 2)
- ZFC3H1 (zinc finger C3H1-type containing)
- ELOVL2 (ELOVL fatty acid elongase 2)
- TBC1D15 (TBC1 domain family member 15)
- GABRA1 (gamma-aminobutyric acid type A receptor subunit alpha1)
- GABRG2 (gamma-aminobutyric acid type A receptor subunit gamma2)
- STK10 (serine/threonine kinase 10)
- HYOU1 (hypoxia up-regulated 1)
- CAND1 (cullin associated and neddylation dissociated 1)
- LAMP5 (lysosome associated membrane protein 5)

Decreased expression (11):
- SLC35F2 (solute carrier family 35 member F2)
- NPDC1 (neural proliferation, differentiation and control 1)
- PPP2R5E (protein phosphatase 2 regulatory subunit B'epsilon)
- ZMYM2 (zinc finger MYM-type containing 2)
- PDE9A (phosphodiesterase 9A)
- B4GALT2 (beta-1,4-galactosyltransferase 2)
- CBR3 (carbonyl reductase 3)
- IL4R (interleukin 4 receptor)
- NELFA (negative elongation factor complex member A)
- MRPL57 (mitochondrial ribosomal protein L57)
- MAPKAPK3 (MAPK activated protein kinase 3)

Gene set: CRCGN016_MCF10A.TP53.M_24H:P08
o-toluidine.hcl 33.09 um perturbation at 24 h in MCF10A.TP53.M (Carcinogenome)
